Gene set: EPHA7
Species: Homo sapiens
Database: Harmonizome dataset LINCS L1000 CMAP CRISPR Knockout Consensus Signatures
Description: EPH receptor A7. This gene belongs to the ephrin receptor subfamily of the protein-tyrosine kinase family. EPH and EPH-related receptors have been implicated in mediating developmental events, particularly in the nervous system. Receptors in the EPH subfamily typically have a single kinase domain and an extracellular region containing a Cys-rich domain and 2 fibronectin type III repeats. The ephrin receptors are divided into 2 groups based on the similarity of their extracellular domain sequences and their affinities for binding ephrin-A and ephrin-B ligands. Increased expression of this gene is associated with multiple forms of carcinoma. Alternative splicing results in multiple transcript variants. [provided by RefSeq, Dec 2013] (NCBI Entrez Gene Database, 2045)
Link: https://ncbi.nlm.nih.gov/gene/2045
Set type: gene perturbation
Association: gene-gene associations by differential expression of gene A following perturbation of gene B
Measurement: gene expression by L1000 assay

Increased expression (249):
STK10, NPTX2, EZR, SLC25A46, ITM2C, HSPA1A, MAP7, CST1, CA2, HMGCS1, H2BC5, CRIP1, PAPSS2, ASS1, RGCC, LAMP3, ALCAM, FGFR3, IER5, NPIPB3, MSMO1, TFPI2, INHBA, DDIT3, SLC7A11,
QPCT, CLDN10, GOT1, TSC22D1, SPON1, MDK, HERPUD1, IGFBP4, BASP1, HMGCS2, SNHG32, ODC1, ATF3, PUF60, STC2, HTATIP2, DSP, CEBPG, SCGB2A1, SERPINE2, SARS1, GAS6, CLDN3, THY1, FXYD2,
PEA15, TMSB15A, ADD3, P3H2, EIF5A, PAEP, SQLE, TNNT1, HSPA2, EMX2, ORMDL2, NR4A2, ASNS, NNMT, XIC, FOXD1, GUSBP3, MYO1B, HEY1, STEAP1, YPEL5, FGFR2, ASRGL1, BTG3, KRT19,
PHLDA2, NEFH, MRPS16, GPRC5C, UGCG, KLK8, TSPAN5, KLF6, NAV3, SLC3A1, SC5D, BIRC2, CEMIP, H2AC6, PELI1, ATOX1, MFAP3L, ABCC4, SLC25A6, MGMT, BUD31, CTSD, TRAPPC2L, C21orf91, CDKN1A,
H1-2, KLF10, ZFAND1, CUTA, HAL, RNH1, SLC3A2, ATP6V1C1, PPP1R15A, ABHD11, SLC16A6, AKR1C3, TNFAIP3, COL2A1, RAB11FIP1, MUC16, CGGBP1, EPCAM, CTSV, IRF7, XBP1, TIMP1, DNAJB9, SLC67A1, KLK11,
STAMBP, ZNF331, BIRC3, GPR37, BTG1, CHMP2A, DAD1, WIPI1, TWIST1, MAGEB2, ESM1, FOLR1, GUK1, CYP2J2, FTH1, BAG6, DDX10, FGFR1, BCL11A, MAGED2, H2BC9, SIRT3, BEX4, CHAC1, ZNF165,
CD83, GDF15, RASGRP3, WWC1, CDCA4, PCK1, MARCKS, ABCG2, DEFB1, MLPH, PFDN5, SPINT2, EPHX1, H1-4, ZNHIT1, NRXN2, ENPEP, TGFBI, DEPTOR, VAMP8, HRAS, PERP, RGS3, PON2, NDUFB7,
CTBP2, H2BC12, CDH11, COLEC11, TDP2, PCCA, ALDH5A1, AMH, SNAP29, WT1, KLK10, QPRT, AP1S1, AKAP8L, TES, TAGLN2, EEF1D, CD81, ZNF721, SIGIRR, GPR137B, DMAC2L, UROS, AZIN1, RHOF,
OSER1, TACSTD2, CPT1A, PCLO, MID1, HMOX1, SPAG1, SQSTM1, RALGPS2, MSLN, IRX5, DIRAS2, NXN, CDC16, POLR2J, NPR3, NELFE, HPCAL1, TRIB3, EIF3G, PIN1, CNOT4, SYT1, RHOB, GSK3B,
CXCL2, EFCAB11, WDR45, MAD1L1, MSMB, POLR2J2, PGLS, AOC1, AUTS2, DNAJC12, FCN3, WDR13, SFTPC, PLA1A, ZPR1, GPATCH2, GRB7, DMTF1, ARMCX6, KLK7, IFT27, STYXL1, ARG1, UFD1

Decreased expression (250):
PCNA, S100A8, MGP, EFEMP1, LYZ, SORBS1, CHRDL1, SFRP1, DPYD, TCN1, ADH1B, ACTG2, PLN, KANK1, TGFBR3, PLBD1, FABP4, DUOX2, LTF, GBP1, A2M, RARRES1, DMD, ATP6V0E2, GAS1,
MT1E, CD163, CXCL14, SYNM, KRT15, ASPN, OLFM4, IFI44L, S100A9, FHL1, PCLAF, MFAP5, CYBB, C1S, CXCL11, MT1H, PLTP, XPO7, TYMS, ADIPOQ, FABP7, CCR1, ADAMDEC1, C3, ABCA8,
CCL8, GIMAP4, LSM5, LUM, CXCL9, ARHGEF6, POSTN, GBP2, GABRP, FBLN1, LGALS13, PLIN1, MXRA5, MYH11, HK2, DES, NFIB, RNPS1, ABCA1, FCGBP, JCHAIN, RGS5, MT1G, MT1F, CILP,
CFD, TNFSF13, APOD, PRKAR2B, PLA2G2A, ITGA7, F3, DIXDC1, PBX1, IL1RN, ZEB2, NIBAN1, STOM, CFB, COL14A1, CALR, LRIG1, SPARCL1, NOP56, PCP4, GZMA, AOC3, WWTR1, FPGS, GRK5,
MT1X, C1R, LCP1, CRYAB, TNC, CSGALNACT1, CD93, SERPINF1, ALDH1A1, PALMD, PCSK5, LMOD1, SVIL, LAMA4, PMP22, CXCL10, MT1HL1, CASP10, KIF1B, MS4A6A, LAMC1, MYBPC1, STK38L, MYOC, HOXA5,
GIMAP6, MS4A4A, SRPX, FGL2, CD14, RTN1, PTPRA, CFI, RGL1, TNFSF10, GPD1L, SNX1, TCF4, ADAMTS5, SERPINA3, CIDEC, TM4SF1, LIPG, PPL, IGF1, CCR2, VSIG4, SNTB2, IL32, NTRK2,
COL15A1, COL3A1, IFRD2, MMP7, C1RL, ADAM9, DPT, APOL1, ALOX5AP, THBS4, CHI3L1, MEX3D, ADGRG6, C1QB, MCUB, PDGFRL, C2CD5, ME2, NRN1, LAIR1, CASQ2, SCPEP1, MX2, SETBP1, SLN,
HNRNPH1, PLOD2, PUS7, SLC29A1, GMDS, SLC6A14, CTSE, PEBP1, SPARC, CD320, PDE8B, AK4, BST2, ELP1, PLAAT4, GNAS, DDR2, SIRPA, SLC16A1, PTGER4, SLC5A6, GLS, FOXO1, MCAM, GZMK,
DEPP1, NKG7, GCA, TMEM158, ARHGDIB, GALNT2, CSF2RB, PLS3, KCND3, CD53, ANP32E, CYRIA, MT1M, KLHL21, CDO1, S100A12, CPQ, ODAM, CLCA4, CFH, DPYSL3, FMO2, TMX4, CAV1, KCNMB1,
KCNJ2, SNHG14, NOVA1, PLCB1, RERE, CLIP1, RNASE3, PKIA, SFRP4, MPZL2, XAF1, ELK3, NFATC3, IL33, ZBTB16, TAGLN, CLEC2B, TIA1, NAV2, UBP1, GSAP, DCN, ECM2, MTA1, SSPN
